Organism: Rattus norvegicus
Source: Enrichr library TG GATES 2020
Set type: genes differentially expressed in rat or human cells and tissues after a compound
Resource: https://toxico.nibiohn.go.jp/english/

Genes (424):
Tirap, Pip4p2, Ddias, Nfil3, Snx10, Sugct, Zfas1, Snrpa1, Csf1, Tifa, BCL2A1A, Cxxc1, Rpa1, Trappc9, Scfd2, Itgav, Rnf169, RT1-N3, Bex3, Klf3, Ccne2, Dnajc9, Slc25a48, Sgcb, Bbc3,
Mcm3, Fabp5, Cd14, Pln, Phlda3, Itga5, Akap8l, Ube2t, Cavin3, Lurap1l, Ccnl2, Rtp4, C18h18orf54, Thyn1, Acly, Jam3, B4galt5, Rarb, Dpyd, Id1, Syap1, Ddhd1, Donson, Scd, Tnfrsf11b,
LOC100912449, Nrcam, Dut, Tubgcp2, LOC290071, Cadps2, LOC102557498, LOC102548267, Rgs5, Napsa, Lig1, Slc25a25, Clybl, Sult1b1, Cdc45, Mboat1, Marveld1, Spidr, Akr7a3, Oaf, Cfd, Dtl, Esco2, Anxa7, Hectd1,
Kitlg, Kcnj8, Dcn, Bbs9, Npdc1, Zmat3, Zfp367, Hat1, Pdgfrb, Procr, MCHM2, Ripk2, Osbpl11, Elovl6, Irx1, Ccl5, Pltp, Pnisr, Noct, Rhoc, Snx14, Dram1, Lgals3bp, Mybl2, Aen,
S100a6, Psmb10, Gdf15, Nr4a1, Ppp1r10, Tp53inp1, Obp3, Raph1, Apln, Dus1l, Lyz2, Ptgis, Gmnn, Plek, Mgll, Chchd6, Gbp2, Slc7a1, Rcn1, Anxa2, Tap1, Fasn, Slc17a3, Asf1b, Atp6v1d,
Cadm1, Slco1a6, Macrod1, Ppif, Tyms, Ptprb, Plek2, Slbp, Cdkn1a, Mgmt, Skil, Orc6, Mdm2, Spa17, Flywch2, Ncaph, L3hypdh, Scly, Rnf125, Slc35c2, Axl, Prodh1, Fxyd5, Adam6, Arrdc3,
Pcna, Fan1, Lrig3, Kif18b, Dscc1, Tmem106b, Enc1, Caprin2, Mcm6, Topbp1, Zfp688, Cdh11, Clec4f, Mal2, Ccl4, Tom1l2, Rapgef5, P2ry2, Blm, Mcm10, LOC100912093, Tap2, Tra2a, Hapln3, Cyp2j3,
Capg, Nrg1, E2f8, Vxn, Rbm15, LOC100912167, Tceal9, Ssx2ip, Wwox, Map3k20, Adh1c, Ripk3, Large1, Kntc1, Pdgfc, Ccng1, Eri2, Iglc1, Dnase1l3, Atf3, Nsdhl, Ccl26, Acyp2, Cdt1, Dtymk,
Atad2, Cdca2, Ivns1abp, Gpm6a, Thbd, Ethe1, Pclaf, Klf4, Igfbp6, Akip1, Rab13, Proser2, Atp5if1, Traf4, P4ha1, Nsd3, Map4k4, Coa5, Cxcl1, Arhgap24, Sulf2, Pias3, Klf6, Glrx3, Ddit3,
Immp2l, Rnase1l2, Cenpm, Cenpq, Cdkn2d, Nox4, Pmm1, Cr1l, Fcna, Slc9a9, Gstm3, Il6r, Slc20a1, Haus6, DYNLT1A, Insig2, Stat3, Skap2, Rasgef1b, Nhej1, Cyp26a1, Trpc2, Pbk, Sc5d, Sh3bp5,
Nap1l1, Kif11, Pola1, Plk2, Fggy, Mdm4, Irs3, H2az1, Arb2a, Aunip, Mtmr7, Slc41a2, Pabpn1, Igll2, Abtb3, Gtse1, Poteml2, Lgals3, Ppm1k, Rcn2, Ip6k2, Aldh1a1, IGHM, Mcm5, Mdfic,
Psmb9, Slc19a2, Mcm4, Adgrf5, Cmss1, Tsc22d1, Cers2, Marcks, Hltf, Xrcc2, ZNF436, Sez6, Ephx1, Apoa4, Pde4b, Nudt5, Zwint, Smad7, Hyal3, Mgme1, Cyp1a2, St6galnac3, Axin2, Ackr3, E2f1,
Slfn9, Serpina7, Gjd3, Cited2, Casp3, Magee1, Adam8, Awat1, Uhrf1, S100a4, Dact2, Exosc8, Cyria, Tk1, Cenpk, Rpa2, Zfp385a, C1qc, Btg3, Zdhhc2, Crppa, Cxcl10, Prune2, Tnfrsf9, Gpr68,
Usp2, RGD1559600, Slc10a2, Hes6, Lig4, Mlec, Cdkn1c, Rhobtb1, Smc4, Tmt1b, Rpl19, Serpinb9, Dctpp1, Mad2l1, Pcdh17, Cd163, Papss2, Cd276, Bhlha15, Inmt, Fgf21, Mmd2, Bmp4, Fhit, Ccnd1,
Ddah1, Il2rg, Lama2, Timp1, Ppara, Adamts1, Ccdc34, Bmf, Mms22l, Srxn1, Rfc3, Akr1c3l1, Mybl1, Ca8, Mrc1, Ildr2, Pdp2, Msra, Mcm7, Rps27l, Hsd17b7, Zfat, Anapc2, Nemf, Slc43a1,
Msn, Fabp4, Sgk1, Smc2, C1qa, Vps13b, LOC100912602, Foxh1, Aqp7, R3hdm2, Tagln2, Slc25a21, Meis2, Ift25, Adgrv1, Tnfsf13, Gpnmb, Acss2, Btg2, Ttk, H1f0, Rfc4, Junb, Stac3, Rdh5,
Mat2a, Pik3c2g, Lrg1, Rbp7, Lama5, Tlnrd1, Nme1, Rhob, Psmb8, Rnaseh2a, Cyp4a1, Chaf1a, Adh4, Slc39a6, Lepr, Me1, RT1-CE5, Cxcl12, Otub2, Dpp4, Steap4, Ccl3, Plk4, Tcf19

Gene list: 3d MCT
